Screen: Microglia essential genes in BV-2
Species: Mus musculus
Database: BioGRID ORCS
Description: CDr20- cell populations indicate KO of the gene results in loss of microglia as measured by the CDr20 fluorescent reporter
Cells: BV-2 (Microglial Cell Line)
Setup: Timecourse, 8 Doublings
Phenotype: protein/peptide accumulation
Library: Brie (mouse) (CRISPRn, knockout, Cas9)
Format: Pool, phenotype screen
Genes scored: 19672
Analysis: MaGeCK
Hit criterion: Score.2 (p-Value) < 0.0005
Study: Kim B (2019), PMID 31038839

Hits (10):
- Ugt1a9 (UDP glucuronosyltransferase 1 family, polypeptide A9): MaGeCK Score 2.54e-05
- Ugt1a7c (UDP glucuronosyltransferase 1 family, polypeptide A7C): MaGeCK Score 7.63e-05
- Ccdc18 (coiled-coil domain containing 18): MaGeCK Score 0.000127
- Or2w6 (olfactory receptor family 2 subfamily W member 6): MaGeCK Score 0.000178
- Glra2 (glycine receptor, alpha 2 subunit): MaGeCK Score 0.000229
- Tifab (TRAF-interacting protein with forkhead-associated domain, family member B): MaGeCK Score 0.00028
- Agpat4 (1-acylglycerol-3-phosphate O-acyltransferase 4): MaGeCK Score 0.000331
- Clps (colipase, pancreatic): MaGeCK Score 0.000381
- Runx1 (runt related transcription factor 1): MaGeCK Score 0.000432
- 2410004B18Rik (RIKEN cDNA 2410004B18 gene): MaGeCK Score 0.000483
